Organism: Homo sapiens
Source: Harmonizome dataset Tahoe Therapeutics Tahoe 100M Perturbation Atlas
Set type: drug perturbation
Association: gene-drug perturbation associations by differential expression of gene following drug perturbation
Measurement: gene expression by RNA-seq

Increased expression (100):
- MKI67 (marker of proliferation Ki-67)
- NPM1 (nucleophosmin 1)
- BIRC2 (baculoviral IAP repeat containing 2)
- TMEM41B (transmembrane protein 41B)
- ITGB1 (integrin subunit beta 1)
- RPS12 (ribosomal protein S12)
- ERRFI1 (ERBB receptor feedback inhibitor 1)
- MED13L (mediator complex subunit 13L)
- ANXA1 (annexin A1)
- DST (dystonin)
- TAF15 (TATA-box binding protein associated factor 15)
- SET (SET nuclear proto-oncogene)
- EGLN1 (egl-9 family hypoxia inducible factor 1)
- DCBLD2 (discoidin, CUB and LCCL domain containing 2)
- TOP2A (DNA topoisomerase II alpha)
- RPS2 (ribosomal protein S2)
- YEATS2 (YEATS domain containing 2)
- PDE4B (phosphodiesterase 4B)
- VMP1 (vacuole membrane protein 1)
- CPOX (coproporphyrinogen oxidase)
- NHSL1 (NHS like 1)
- XPO1 (exportin 1)
- NEK7 (NIMA related kinase 7)
- DNAJC5 (DnaJ heat shock protein family (Hsp40) member C5)
- NR5A2 (nuclear receptor subfamily 5 group A member 2)
- KIF5B (kinesin family member 5B)
- PUM2 (pumilio RNA binding family member 2)
- SLC2A3 (solute carrier family 2 member 3)
- CKAP5 (cytoskeleton associated protein 5)
- PRKDC (protein kinase, DNA-activated, catalytic subunit)
- SPATS2 (spermatogenesis associated serine rich 2)
- THOC1 (THO complex subunit 1)
- EEF2 (eukaryotic translation elongation factor 2)
- IL6ST (interleukin 6 cytokine family signal transducer)
- KIF18B (kinesin family member 18B)
- PNISR (PNN interacting serine and arginine rich protein)
- ADAM17 (ADAM metallopeptidase domain 17)
- DIAPH3 (diaphanous related formin 3)
- BIRC3 (baculoviral IAP repeat containing 3)
- ANKRD12 (ankyrin repeat domain 12)
- NCKAP1 (NCK associated protein 1)
- CIP2A (cellular inhibitor of PP2A)
- PDGFC (platelet derived growth factor C)
- MLLT10 (MLLT10 histone lysine methyltransferase DOT1L cofactor)
- RPS7 (ribosomal protein S7)
- TNPO1 (transportin 1)
- ECT2 (epithelial cell transforming 2)
- SBF2 (SET binding factor 2)
- PTPRZ1 (protein tyrosine phosphatase receptor type Z1)
- NDUFV2 (NADH:ubiquinone oxidoreductase core subunit V2)
- ERBB4 (erb-b2 receptor tyrosine kinase 4)
- RPS3 (ribosomal protein S3)
- HSPA4 (heat shock protein family A (Hsp70) member 4)
- PIK3CA (phosphatidylinositol-4,5-bisphosphate 3-kinase catalytic subunit alpha)
- NIPBL (NIPBL cohesin loading factor)
- MSH2 (mutS homolog 2)
- MIS18BP1 (MIS18 binding protein 1)
- PA2G4 (proliferation-associated 2G4)
- YES1 (YES proto-oncogene 1, Src family tyrosine kinase)
- ITGA2 (integrin subunit alpha 2)
- RAB6A (RAB6A, member RAS oncogene family)
- ANKIB1 (ankyrin repeat and IBR domain containing 1)
- APBB2 (amyloid beta precursor protein binding family B member 2)
- FEZ2 (fasciculation and elongation protein zeta 2)
- GPBP1 (GC-rich promoter binding protein 1)
- MMP12 (matrix metallopeptidase 12)
- RNF13 (ring finger protein 13)
- SPTBN1 (spectrin beta, non-erythrocytic 1)
- STAG2 (STAG2 cohesin complex component)
- HLTF (helicase like transcription factor)
- MGAT4C (MGAT4 family member C)
- WDR43 (WD repeat domain 43)
- CCDC14 (coiled-coil domain containing 14)
- ELF2 (E74 like ETS transcription factor 2)
- GASK1B (golgi associated kinase 1B)
- NUP153 (nucleoporin 153)
- CEP192 (centrosomal protein 192)
- DPYD (dihydropyrimidine dehydrogenase)
- ANKRD36 (ankyrin repeat domain 36)
- ETNK1 (ethanolamine kinase 1)
- ZNF292 (zinc finger protein 292)
- CDK19 (cyclin dependent kinase 19)
- PPP2R2A (protein phosphatase 2 regulatory subunit Balpha)
- TPX2 (TPX2 microtubule nucleation factor)
- EEF1A1 (eukaryotic translation elongation factor 1 alpha 1)
- PTGES3 (prostaglandin E synthase 3)
- BRWD3 (bromodomain and WD repeat domain containing 3)
- RIMKLB (ribosomal modification protein rimK like family member B)
- SFXN1 (sideroflexin 1)
- HDGF (heparin binding growth factor)
- RASA2 (RAS p21 protein activator 2)
- PNN (pinin, desmosome associated protein)
- H1-4 (H1.4 linker histone, cluster member)
- SMC4 (structural maintenance of chromosomes 4)
- R3HDM1 (R3H domain containing 1)
- CEP170 (centrosomal protein 170)
- CRISPLD1 (cysteine rich secretory protein LCCL domain containing 1)
- IFIH1 (interferon induced with helicase C domain 1)
- NDC80 (NDC80 kinetochore complex component)
- FANCL (FA complementation group L)

Decreased expression (100):
GAPDH, VIM, TMSB10, SCD, NLGN1, SEMA3A, RAB7A, HMGA2, EGR1, SLC7A11, FTL, HSP90AA1, PCBP2, ATP5F1B, PHLDA1, ACTG1, SLC38A2, INTS6, PABPC1, TPI1, DDIT3, LOC112694756, PFN1, ADIPOR2, HSP90B1,
RPLP0, HMGA1, NABP1, ERO1A, NFAT5, ZSWIM6, HSPA5, ZNF804A, AFF4, VDAC1, CCND1, P4HB, FTH1, TBL1XR1, POLR2A, TUBA1B, HLA-A, LRRC23, LOC102724023, CELF2, PPP6R3, DDX5, DKK1, HSPB1, TTC3,
EIF4G1, YBX1, CCN2, SPDYA, RPL35A, TSC22D2, GOLGB1, GCG, MAP1B, RPL27A, TMBIM6, HNRNPA2B1, ATF6, SETX, RPLP1, POTEF, ANKRD17, SCFD1, TBCA, LDHA, UBC, PCF11, SPRED2, ARIH1, RNF213,
H1-0, CMIP, EEF1G, TNFRSF10B, CCT4, RPS24, SKIL, MSRB3, EHBP1, PPP1R10, HSPH1, TEAD1, VAT1, IARS1, PDE4D, ACLY, HNRNPC, MORF4L2, HDLBP, ANKHD1, SLC38A1, CALR, CANX, FXR1, BCL6

Gene list: Cytarabine_A-427
Cytarabine perturbation in A-427 cell line (Tahoe Therapeutics)
